Gene list: Limonin
Species: Homo sapiens
Database: Enrichr library LINCS L1000 Chem Pert Consensus Sigs
Set type: genes differentially expressed after treatment with a drug or compound
Resource: https://maayanlab.cloud/sigcom-lincs/#/Download

Up-regulated or higher (246):
CD52, MID1IP1, STAT4, RAD23B, LPAR6, MPO, IFI44L, CLEC2B, C1QBP, CTSA, ADIPOQ, SCO2, CHFR, RRS1, ERG, MYO1B, APOBEC3A, OGFRL1, LSM5, GIMAP4, HMG20B, GIMAP5, INPP5E, GNG11, CD3D,
BMP2K, UPP1, KCNAB2, LY96, VPS28, STUB1, PRG2, FLRT3, PRF1, DYRK2, CSNK1G2, MORC2, QKI, PI3, MAFB, SLC27A3, PPIF, KRT1, GSTM3, DAPK1, BSG, ITGAE, MAF, LAPTM4B, PDGFRB,
CHD1L, SLC35E2B, TENT5A, LPIN2, ZNF586, PFAS, ARHGAP32, IVNS1ABP, WDR18, MRPS2, FST, SNX11, ERAP2, AURKAIP1, SMYD2, SLC6A8, LGALS2, CLC, CSF2RB, NETO2, ZFAND5, STX3, MMD, NREP, FOXM1,
CDC25B, CTSW, SELPLG, ANGPTL2, HPCAL1, CLEC11A, PADI4, SKAP2, BMP2, CDA, SST, VPS37B, AQP3, SPINT2, BTN3A1, ZBTB18, CXCL9, PLCXD1, S100A12, PLAU, ABHD4, NTAN1, TNFRSF14, FCGR3B, CTSG,
SERPING1, CXCL10, SNAI2, PLS3, GPX4, KPNB1, MARCKS, MSRB1, ABCC5, BHMT, ASPA, CSF3R, DNMT3B, CEACAM8, ALG8, IL7R, GPR171, MGAM, PIEZO1, LMO4, SPON2, ATP5F1D, ZAP70, F2R, DAZAP1,
SLC12A7, TMEM164, CD36, GGCT, PLVAP, SLC25A15, S100A9, CCNL2, POLE, ECHDC3, NID2, P3H2, GCA, AKR7A3, MDFIC, SLC37A4, PLEKHO1, NUP85, BEX3, PGGHG, JPT1, AKR7A2, TYMS, CADM1, COL15A1,
SRM, CLNS1A, RASA4, RFC5, PAK1, CA2, GIMAP6, NRP1, RPS4Y1, NOTCH1, IARS2, SELL, CHEK1, NELL2, VNN1, PIK3CD, DEFA4, CCR7, CXCL14, AZU1, ARL6IP1, IGHMBP2, PXMP2, NID1, EVI2A,
NQO2, IL6R, PPP2R3C, PRSS3, SAC3D1, ARG1, HOXC6, NT5DC2, LCK, S1PR1, CD2, TYRP1, MAGEA3, ADAT1, PLAC8, MRPS16, OAZ1, VAMP5, CIAPIN1, AIF1, RFNG, ADIRF, ZNF281, CD99, ITK,
EIF5, ITM2A, AP2S1, SNRK, ABHD17A, PLEKHA1, CLEC7A, UNG, BTNL8, GMFG, GBP1, CXCL13, MICAL2, RRP12, CPA3, IMPA2, DENND4B, NRN1, AURKB, SPINK2, CXCL12, PLXNC1, SDF4, GNAI1, CHAC1,
HBB, MAL, FYB1, TESC, SAMSN1, NTS, F2RL1, DLC1, CAMKK2, HAL, POLR2E, ARHGEF6, TMEM134, KLHL21, MAST4, TYMP, RHOBTB1, CD69, STAB1, ACAP1, PCSK5

Down-regulated or lower (247):
ABAT ACOX2 ACSL3 ACSL5 ADGRG2 ALCAM ALOX15B ANXA2 APOD AQP1 ARMCX2 ASNS BCHE BHLHE41 BTG2 C2CD5 C3 CAPG CASP2 CCDC47 CCL20 CD40 CD9 CDC20 CDKN2A
CES1 CFB CFTR CH25H CHI3L2 CHMP4A CLDN3 CLIC5 CLTC CLU CNOT4 COBLL1 COG7 COL4A5 COL9A2 COL9A3 COLEC12 COPB1 CP CRIP1 CRYM CSRP1 CYCS CYP4B1 DAAM1
DDIT4 DES DLK1 DNAJB9 DOK5 DPYSL3 DUSP5 EDN3 EFR3A EHF EIF5A EIF5B EPHA3 ESR1 ETNK1 EYA1 EZR FABP1 FAM107A FAM3C FBXO21 FGFR1 FMOD FN1 FOLR1
FRZB FTH1 FUCA1 FXYD6 GADD45A GNAS GPM6A GPRC5A GRIA2 HERPUD1 HMGCS1 HMGCS2 HSPA4L IFITM3 IL6 INPP4B INSIG1 INSM1 IQGAP1 IRF9 ISG20 ISLR ITM2C JAK1 JMJD6
KCNN4 KRCC1 KRT15 KRT18 KRT19 KRT23 KRT5 L1CAM LIMS1 LIPT1 LRBA LTF LYPD1 MAGI2 MAPRE1 MB MEIS1 MEOX2 MGP MLF1 MMADHC MMP7 MOAP1 MRPL40 MSMB
MSMO1 MT1F MT1X MUC16 MXRA7 MYOF NANS NBEA NEBL NEFH NNMT NPC2 NT5E NUPR1 NYNRIN OLA1 OSBPL10 OXTR PAPSS2 PBX1 PCCA PCDH9 PCGF2 PCP4 PDE9A
PDGFRA PDLIM3 PENK PFKM PIP PLA2G2A PLPPR1 PNOC PODXL PPOX PPP1R3C PRNP PROM1 PSMC2 PTCH1 PTGDS PTP4A3 PTPRN2 RAI2 REEP1 RGS16 RNASET2 RND3 ROBO1 RUBCNL
SCARA3 SCG5 SCGB1A1 SCGB2A1 SCNN1A SCRG1 SCUBE2 SEL1L3 SELENOP SEMA3C SEMA5A SERPINA3 SETBP1 SH3BGR SH3BGRL SINHCAF SIX1 SLC12A2 SLC24A3 SLC26A2 SLC2A10 SLC38A1 SLC39A8 SLC43A3 SLPI
SMAD2 SNCA SND1 SOBP SORBS1 SOX17 SOX9 SPARCL1 SPON1 ST6GAL1 STK39 SYNM SYT1 TCTA TDP2 TF TGFBI TGM2 TIPARP TM9SF3 TMEM100 TMEM131 TMEM231 TMEM243 TMEM255A
TMEM41B TNNC1 TPD52 TPM2 TPPP3 TRAF5 TRIB3 TSPAN8 TSPYL5 TXNDC9 TXNIP UCP2 UNC50 USP7 VBP1 WEE1 WFDC2 YPEL5 ZBED2 ZBTB38 ZHX2 ZIC1
